Gene list: TBK1 knockdown 96h HEPG2
Species: Homo sapiens
Database: Enrichr library L1000 Kinase and GPCR Perturbations
Set type: genes differentially expressed after knockdown, knockout, mutation or overexpression of the named gene
Resource: https://clue.io/

Up-regulated or higher (300):
AAK1, ABHD8, ACKR2, ACVR1B, ADAMTS20, ADGRE3, ADGRV1, ADRB1, AHI1, ANKS1B, ANXA2P1, AQP2, ARID4B, ASIC3, ASMTL-AS1, ATXN8OS, BACE2, BPY2, BTN2A3P, C22orf31, C2CD2L, C3orf36, C5AR2, CACNA1E, CAMK2A,
CAMKV, CASS4, CCDC30, CCL25, CCR3, CDKL1, CDKL2, CEACAM4, CFAP43, CFAP68, CLUL1, CNGB1, CNOT4, COL4A3, COL4A4, CREB1, CREBBP, CTNNA3, CYLC1, CYP2A7P1, CYP2U1, CYSLTR1, DCAF4, DDO, DDR1-DT,
DISC1, DLX6, DMC1, DNAJB12, DNAJC28, DRD3, EDN2, EFCAB6, EFCC1, EFR3B, EGF, EMX1, EPB41L4A-DT, ERC1, ERC2-IT1, ERN1, FAM186A, FAM204A, FAM224A, FBXL18, FBXO22, FBXO42, G6PC2, GABRQ, GARNL3,
GNL3LP1, GPR12, GPR75, GPRC5D, GRIN2A, GRIP1, GRM7, GUCY1A2, HAPLN2, HCG9, HCRTR2, HDGFL3, HES2, HIF3A, HMOX2, HOXA3, HOXB8, HOXD3, HTR3B, HYDIN, IFNA6, IKZF3, IMPG1, IQCK, IRS4,
ITGA9, KALRN, KANK3, KCNB2, KCNJ13, KCNJ14, KCNJ9, KDM8, KIAA1549L, KIF17, KIR2DL4, KIR2DS4, KLF8, KLHL20, KLHL35, KMT2D, KRT37, KRTAP2-4, L3MBTL1, LARGE1, LATS1, LENEP, LGALS13, LILRP2, LIMK2,
LOC100272228, LOC100507164, LOC441204, LOC647070, LOC730227, LPAL2, LRIT1, LUZP4, LY6G6E, LYZL6, MAG, MAGIX, MAN1A2, MAP1A, MAP7, MAPK8, MARK2, MED14, MED31, MGAT3, MGC4859, MID2, MMP27, MOG, MTNR1A,
MUSK, MYO3A, N4BP1, NCR2, NEMF, NEU2, NEUROD2, NFKB2, NIPAL3, NOP16, NPBWR2, NPVF, OCRL, OPRK1, OR1A2, OR1F2P, OR2B2, OR2F1, OR7E19P, OTOF, PACC1, PAPPA2, PCDH11X, PCDHB1, PDE1C,
PEX5L, PFDN4, PHAF1, PHC3, PHF24, PHLDA3, PHLDB1, PIK3C3, PKNOX1, PLEKHG3, PLEKHH3, PMFBP1, PMS2P4, POLR2K, PPARD, PPIAL4A, PPP4R2, PRDM16, PRKAG2, PRKN, PRRG3, PSG1, PSG2, PSG3, PSG6,
PSG7, PSORS1C1, PTTG2, PVT1, RAB40A, RAB40AL, RAB6B, RARB, RASSF8, RBMXL2, RBMY2FP, RFX3, RIF1, RLN2, RPL3L, RPL9, RPS12, RPS17, RPS3, RPS6KA6, RRH, RRS1, RS1, RYR2, SAG,
SCAPER, SCN10A, SCN3B, SEC22A, SEMA3D, SH3TC2, SIK2, SKIL, SLC13A4, SLC24A2, SLC30A4, SLC6A9, SLC9A7, SLCO1A2, SMNDC1, SP2, SPICE1, SPOCK3, ST3GAL5, ST6GALNAC2, STEEP1, SYN3, TACR1, TAF6L, TAPT1,
TAS2R8, TAS2R9, TBX1, TBX5, TBXA2R, TCP10L, TECPR2, TECTA, TEDAR, TGFB2, THRA, THSD4, TMC7, TMEM94, TNNI3K, TRAPPC10, TRIM10, TRPC5, TRPC7, TSC22D3, TTTY2, UBC, URB1, USP49, USP53,
UTP25, VENTXP1, VPS53, VWA7, WNT2B, WNT6, WRN, XCR1, YIPF4, YTHDC2, ZBTB7A, ZFR2, ZHX3, ZIC4, ZKSCAN5, ZNF132, ZNF214, ZNF334, ZNF343, ZNF365, ZNF407, ZNF460, ZNF471, ZNF484, ZNF79

Down-regulated or lower (300):
AAAS, AAR2, ABCC8, ABCD4, ACAD10, ACHE, ACSM1, ACTG1, ACTR1B, ADAMTS7, ADCY10, ADGRB1, ADM2, AIMP1, AKAP8, AMH, AMN, ARMCX4, ASIC4, ATP5F1C, ATP6V1D, ATXN7L1, B4GALT2, BORCS6, BRF1,
BTBD7, BTN1A1, BTN3A1, C14ORF56, CABP2, CCDC134, CCDC33, CCDC9, CDH15, CDKAL1, CDKN2A-AS1, CEMP1, CEP131, CEP250, CFL1, CHERP, CHMP4A, CHRD, CHRNB3, CLASP1, CLCN2, CLSTN1, CMKLR1, CNNM3, COASY,
COLGALT1, COQ3, CRACDL, CRK, CRYAA, CSN1S1, CTAGE1, CTDP1, CTNNA1, CXCR3, DDX28, DENND4C, DHRS7, DIO3, DKFZP434A062, DLD, DRG2, DTNB, DUS4L, EEF1A1, EEF1G, EHMT2, ENOPH1, EPN1, EPO,
ERCC2, EVX1, EXOC3, EXTL1, F10, FAM32A, FBXO24, FBXO4, FBXW10B, FER1L4, FGF16, FOXL1, FOXN1, FSHR, FSTL4, FUT5, FZR1, GALR2, GCC1, GCNT2, GDAP1L1, GDF15, GFER, GFRA2, GIPR,
GPR107, GPR31, GPT, GRM4, GRTP1, GUCA1B, GUCY2F, H2AC18, H2AP, H2BC11, H2BC13, HAAO, HCN2, HGH1, HNF1A, HNF4A, HNRNPD, HNRNPU, HOXD9, HSPBP1, HTR6, HTT, HUWE1, IDH1, IGHG1,
IMPDH1, INPP5K, IPO8, IPPK, IQCC, JMJD6, KCNJ6, KDM4C, KDM4D, KIAA0586, KRI1, KSR1, LCAT, LIME1, LOC100507619, LOC100507630, LOC729164, LOC79999, LRAT, LSG1, MADD, MAT2B, MCM3AP-AS1, MDFI, MED20,
MEPE, MKKS, MLL4, MOGAT2, MOS, MRNIP, MRPS18C, MTG1, MTNAP1, MYCNOS, MYO10, MYO7A, NAGLU, NBR2, NCAPH2, NCR1, NEURL1, NFRKB, NOP14-AS1, NPAS1, NR2F6, NT5M, OCEL1, OPRD1, OPRL1,
OR10H2, OR7A17, OSBPL7, PAK4, PCBD1, PCDHB11, PCDHGA1, PCDHGA3, PDCD1, PIK3R2, PIWIL2, PKLR, PKN1, PKP3, PLCB2, PNMA3, POU3F4, POU6F1, PPIA, PPIP5K1, PPP6R3, PROS1, PRSS53, PSMB8, PSME1,
PSPN, PTBP1, PTPN18, QTGAL, QTMAN, RAD51B, RBBP9, RBM17, RBP3, RCE1, RECQL4, RECQL5, REM1, RFXAP, RGS11, RGS12, RHBG, RMND5A, RPAIN, RPL19, RPL23A, RPL39, RPL41, RPLP0, RPLP1,
RPS18, RPS23, RPS27, RPS4Y1, RPS6, RPS6KB2, RRAGA, RTEL1, S100A5, SAA3P, SARDH, SCLY, SDF4, SGPL1, SHPK, SIGLEC7, SIRT3, SLC16A8, SLC25A10, SLC25A21, SLC9A3, SMIM2, SNAPC4, SNED1, SNX6,
SOX14, SOX30, SQSTM1, SSTR1, STAG1, SUPT20H, SURF2, TBCD, TBL1Y, THAP9, THOC5, TLE6, TMEM11, TMEM59L, TMOD2, TMPRSS5, TONSL, TOP3A, TRAF2, TRAPPC9, TRGV5, TTC1, TTC21B, TTC38, TTLL12,
TUBG2, TUT1, TXNRD2, TXNRD3, UFSP2, UQCRC1, USF2, USP22, USP39, VAPA, VIPR2, VPS11, VSX1, WDR62, WRAP53, WRAP73, XYLB, ZBTB14, ZNF221, ZNF37BP, ZNF446, ZNF556, ZNF696, ZNF821, ZNF839
